Asxl3 Bridges Bap1 Governs GSE145028 4
Homo sapiens, Enrichr library RNAseq Automatic GEO Signatures Human

Study: GSE145028
Set type: genes differentially expressed between conditions of a GEO RNA-seq study

Up-regulated or higher (250):
AP000769.1, XYLT2, LDOC1, TMEM25, MAP4K2, MAPK8IP3, RORA, RP11-5A19.5, GGT7, MAP3K6, KATNAL1, SIPA1, DDX3Y, LRCH4, UPK3BL1, RAB3D, WBP1L, TBC1D3L, LZTR1, SELENOW, IFT43, ZFAND2B, KCND1, STAG3, TCAP,
EZH1, B3GAT3, ENTPD4, SPTBN4, ARHGEF1, FAM131A, VAT1, NKTR, LIX1L, GNS, PCSK7, PRPF40B, ZBTB7A, WBP2, SERTAD3, MIR1199, ARRDC4, LLGL2, NFASC, STARD3, DSTYK, SULT1A3, TOM1, FLCN, SIRAL2,
DNAJB2, TMEM54, MITD1, NFAT5, PHF1, ARID3B, PHLPP2, FLOT1, AJM1, MMP24OS, PGM2L1, CABIN1, ZNF226, RAB5C, ATP6V0D1, USP28, HADHB, CLSTN3, HDAC10, ROGDI, ABCB6, KLC1, ABCC5, PPP6R1, OSGIN1,
GPR153, RAB8B, PI4KAP1, TNR, TSPAN10, TRADD, GNAI2, NXPE3, SRRM3, IRF3, APLP1, ARTN, PITPNM1, FEZ2, TEPSIN, ABTB1, LCOR, GABBR1, TDRP, ZBTB37, MROH1, RCE1, TBCEL, HSF4, FHIP2B,
CYP1A1, CALM1, SIRT2, TBC1D3C, H3C15, TOM1L2, ANKFY1, SPIRE2, TUBGCP6, PROSER3, CHFR, STIM1, HMOX1, LRSAM1, DMXL2, NQO2, GALNS, ZDHHC11, BECN1, SGSM2, RGL3, L1CAM, JUNB, RGS14, TRAPPC14,
PSAP, H3C14, PCSK1N, NPC2, YPEL3, GET3, SGSM3, ZNF274, POLR2J3, ZNF615, ZFP36, ADAM19, SDCBP, SMARCD3, DBP, ZNF224, RP11-514P8.6, ICAM5, PPP1R11, NDUFS2, CHPF, POU2F2, RAB4B, SYNGAP1, STAT2,
ENDOV, OCEL1, RAB24, FN1, ARX, NSUN5P1, DNAL4, ZDHHC11B, SLC25A27, OSBPL7, PEX6, YPEL4, SPRYD3, RBCK1, FAM229A, PALM3, NOP53, MAP3K12, ZFYVE19, CCHCR1, DNAJC17, CLIP3, TMEM91, TMEM59L, CREBRF,
PALM, C2CD2L, NYAP1, PI4KAP2, KHNYN, DNASE1, CTSF, IPPK, CLN3, TUBG2, GPR3, ZNF75A, SLC75A1, IRF9, TMEM175, DHX58, MMP17, SLC2A11, CC2D1A, PNPLA6, CDC42SE1, KIF5A, TBC1D17, GAA, MRPS5,
ELOVL1, PLEKHH3, PPP1R15A, MIEF2, TBC1D8B, CRABP1, UCN3, CCDC28B, GCC2, KPTN, MINK1, MRNIP, SPEG, PLPPR2, ELAPOR1, PRRT2, U2AF1L4, LYPLA2, ZFPL1, SACK1E, HELZ2, AFG3L1P, GRN, PPP1R12B, RGL1,
FN3K, SLC22A17, ZNF540, RIT1, AHRR, USP32P1, ZBTB22, LENG8, DHRS1, BCAS4, CIART, RENBP, CH17-472G23.4, ARHGAP23, EML2, AP1G2, ATOSB, SLC26A11, SLC38A7, MATCAP1, GNG3, SLC25A12, MAPRE3, UBTD1, SECISBP2L

Down-regulated or lower (250):
ABCG1, ABTB2, AC013461.1, ADAMTS17, AGA, ALDH5A1, ALYREF, ARF6, ARHGAP9, ARID2, ARL5B, ASS1, ASXL3, ATF3, ATIC, B4GALT6, BCL2, BCL7A, BOD1, BRI3BP, CA9, CABLES2, CACNA2D1, CAMK1D, CBX2,
CCDC3, CCNA1, CCNA2, CD200, CD24, CD83, CEBPG, CENPP, CHD7, CHST14, CITED2, CLINT1, CNN3, CSNK1E, CUL1, CYC1, CYP26A1, CYP4F3, DARS2, DCHS1, DEPDC1B, DHFR, DLL3, DNAJC10, DSCC1,
DSE, DUT, DZIP1, E2F7, E2F8, EFNB2, EIF1AX, EIF4A3, ELAC1, ELOVL2, ENAH, ERFE, FADS1, FADS2, FAM107B, FAM167A, FANCI, FBLN1, FBLN7, FDPS, FLI1, FOSL2, FSTL1, GABRB2, GALNT9,
GDE1, GNPNAT1, GPAT2, GPD2, GPRIN3, GRIK3, GSR, H2AX, HAT1, HAUS1, HCFC1, HIPK1, HNRNPA0, HNRNPA1, HNRNPDL, HS6ST2, HSF2BP, HSPA8, IFT56, IGSF11, IMPACT, INIP, INSIG1, KCNF1, KCNJ4,
KIAA1210, KIT, KPNB1, LAD1, LAMB3, LANCL2, LFNG, LINGO3, LIPG, LMNB1, LMNB2, MAGEF1, MARCKSL1, MAX, MBNL3, MCM10, MCM6, MCMBP, MEGF6, MEOX2, METAP2, MFSD2A, MGME1, MMGT1, MRPL11,
MRPL15, MSH2, MTHFD2, MTR, MUC5AC, MUC6, MYB, MYBL2, MYLK4, NAA50, NCAPH, NDC1, NEK6, NFYB, NKAIN1, NKAIN2, NLGN4X, NLN, NOL6, NOTUM, NT5DC1, NT5DC2, NT5M, NUDT21, NUF2,
NUSAP1, OSBPL8, PAIP1, PATZ1, PAX5, PDE5A, PDIA4, PEX5, PI4K2B, PKHD1L1, PNO1, POLR2D, PRMT3, PROM1, PROSER1, PRPS2, PSD3, PSMA3, PTBP1, PTH2R, PYGO2, QRFPR, QSER1, RALYL, RASL11A,
RBMX, RCC1, RCC2, RDH11, REPIN1, RHOBTB3, RIMS2, RP11-119J18.1, RP11-673C5.1, RPS11P6, RTKN2, SARDH, SCD, SEH1L, SELENOI, SEPHS1, SEPTIN3, SERPINE1, SHANK2, SIM1, SINHCAF, SKA3, SKP2, SLC16A1, SLC43A3,
SLC44A1, SLC7A1, SMAD9, SMKR1, SNRPF, SNRPG, SORCS2, SOX5, SPC24, SPC25, SREBF1, SRL, SRPRA, ST8SIA2, STEAP3, STS, STXBP6, TFDP1, TFDP2, TGIF2, TGS1, TJP1, TMEM123, TMEM132E, TMEM184A,
TMEM201, TMEM237, TMPO, TMTC4, TNS3, TOMM20, TRIM44, TRMT11, TSPAN11, TSPAN6, TUBA1C, UNC5A, USP1, UTP20, UTS2R, WAPL, WNT10A, WRN, WSCD1, XPOT, YEATS4, ZBED10P, ZFP69B, ZMPSTE24, ZNF395
